LJP007 A375 24H-KIN001-244-10
Homo sapiens, Enrichr library LINCS L1000 Chem Pert

Set type: genes differentially expressed after treatment with a drug or compound
Resource: https://clue.io/

Up-regulated or higher (103):
ABAT, ACTA2, ADIRF, ALDH6A1, AREG, ASPN, BEX3, BHLHE41, C1RL, C2CD5, C3, CAMK2N1, CEMIP, CES2, CFD, CFI, COL10A1, COL1A1, COL8A2, CRABP2, CSRP1, DAPK1, DCN, DKK1, DUSP6,
EFHD1, EMP1, ETHE1, FBLN1, FNBP1, FOXN3, FXYD3, GALNT12, GAS1, GBP2, GLUD1, GLUL, GPRC5A, HACD1, HNMT, HSD17B6, IDH2, IFI16, KLHDC2, KRT18, LACTB2, LAMA5, LMOD1, LOX, LPAR1,
LTBP3, MAFF, MAPT, MDK, ME2, MFAP5, MFGE8, MMD, MMP11, MMP2, MXRA5, MYO5C, NBL1, NEB, NIPSNAP1, NPDC1, NT5E, PBX1, PCSK5, PDLIM1, PHLDA1, PIGP, POSTN, PTPRC, PTX3,
PXMP2, RBKS, RGS10, RHOBTB3, RHOV, RPL22, RPL31, SCNN1A, SFRP4, SLC16A7, SLC24A3, SLC2A10, SMYD3, SNHG32, SSPN, ST13, SULF1, TBC1D31, TCEAL4, TFPI2, THBS2, TIPARP, TMEM135, TPD52, TST,
TUG1, TXNIP, VCAN

Down-regulated or lower (40):
- EPHA3 (EPH receptor A3)
- VDAC1 (voltage dependent anion channel 1)
- CALM1 (calmodulin 1)
- HMOX1 (heme oxygenase 1)
- TCL1A (TCL1 family AKT coactivator A)
- EMP3 (epithelial membrane protein 3 (MAM blood group))
- RPS6KA1 (ribosomal protein S6 kinase A1)
- AQP9 (aquaporin 9)
- GRWD1 (glutamate rich WD repeat containing 1)
- ANXA3 (annexin A3)
- KPNA2 (karyopherin subunit alpha 2)
- S100A11 (S100 calcium binding protein A11)
- RTN4 (reticulon 4)
- SERPINA1 (serpin family A member 1)
- GSTT1 (glutathione S-transferase theta 1)
- TCTN1 (tectonic family member 1)
- PODXL (podocalyxin like)
- ENO1 (enolase 1)
- CDC25A (cell division cycle 25A)
- LTB (lymphotoxin beta)
- CD320 (CD320 molecule)
- SCG5 (secretogranin V)
- MRPS2 (mitochondrial ribosomal protein S2)
- MMP9 (matrix metallopeptidase 9)
- CD36 (CD36 molecule (CD36 blood group))
- EIF5 (eukaryotic translation initiation factor 5)
- SQSTM1 (sequestosome 1)
- DDX39A (DExD-box helicase 39A)
- RGS5 (regulator of G protein signaling 5)
- ABCG2 (ATP binding cassette subfamily G member 2 (JR blood group))
- SEPHS1 (selenophosphate synthetase 1)
- RGS2 (regulator of G protein signaling 2)
- AUTS2 (activator of transcription and developmental regulator AUTS2)
- H2AZ1 (H2A.Z variant histone 1)
- S100P (S100 calcium binding protein P)
- PLK2 (polo like kinase 2)
- CXCL8 (C-X-C motif chemokine ligand 8)
- ATP6V0B (ATPase H+ transporting V0 subunit b)
- GALNT14 (polypeptide N-acetylgalactosaminyltransferase 14)
- MLLT11 (MLLT11 transcription factor 7 cofactor)
